DNMT1 (DataSet_03_382)
Homo sapiens, KnockTF

Method: differential expression after knockdown or knockout of a transcription factor or cofactor; direction is not given

Most changed genes, in the source's order (500):
PCDHA10, TRIM6-TRIM34, EIF4EBP3, STON1-GTF2A1L, GAGE12I, GAGE7, GAGE5, SDCBP2, UGT1A10, CCDC180, LIMS3-LOC440895, SCARNA13, KIAA0408, INMT-MINDY4, TBC1D3, IL18, SERF1A, GAGE12D, RIMBP3C, UROC1, APOC2, XIST, NR5A1, CPLX3, HAPLN1,
SFN, ADIPOQ, CSRNP3, C1QTNF3, LMAN1L, COL11A1, MIR1-1HG, IFI27, STK31, PTH1R, ESRRB, STAB1, TNF, CTAG1B, P2RX1, ZMAT1, LINC01122, HYMAI, IL10, SRRM4, TDRD1, NCALD, ACTBL2, RORB, PPP1R14C,
IL13RA2, LOC339505, ACR, HLA-DOA, SCIN, EPGN, CLDN19, ANKRD26P1, SAA1, SCN2A, ZDHHC22, KCNE1, LRRC25, PABPC1P2, RCAN2, RGN, TCAM1P, DNALI1, PKIB, NR2E1, TSPAN11, AQP7, RFPL4B, THBS2, CAPS,
ADRB3, MTTP, AVPR1A, DCX, DGAT2L6, S100Z, PIK3CG, CEACAM8, IL1B, LRG1, CPN2, CALCR, CXXC4, SAA2, FASLG, CCN5, SPMIP3, ZBP1, RGS13, OSM, ABCG1, CXCL11, CSF3, KEL, GPR84,
DOK6, TNN, SSX6P, HCLS1, COL28A1, KCNJ18, KCNQ3, CPXM1, SPINK5, GGT8P, CA4, LINC02860, IL4I1, ANKS4B, TMEM132B, EFNA1, LYVE1, CCL22, CTAG2, SLC17A9, HORMAD2, GPR4, LOC100292680, SPATA22, MAGEA8,
AIG1, DCAF4L1, TREML2, SPATA21, OPN5, AQP3, DISC2, CPLX4, KLK1, TSPEAR-AS1, PLAU, SYNPO2, LAPTM5, REDIC1, H3C8, RRM2, MCHR1, BEX2, BEND2, UCHL1, C11orf52, SOHLH2, C3, CEACAM22P, PTPN6,
NGEF, SACK1C, EID3, SYNGR4, VCX2, PECAM1, UPK1B, IL20, HGD, MT1F, PLPPR3, TCF24, DNAH3, AQP7P1, ST6GAL2, TOP1P2, MLXIPL, SCARNA17, FRMPD4, ZFP57, PROC, PLPPR1, ROBO2, ALDOC, VCX,
TYROBP, NTNG1, MUC6, TNFSF10, CYP2S1, CLTRN, GRM5, COL11A2, CD36, CASK, POMC, BTLA, TMEM207, CT47A6, LY75, ICAM4, CT47A1, BIRC3, FGL2, ZNF385D, CCR1, PDLIM4, MACROD2, LOC401127, ADRA1D,
MPIG6B, CD37, MYEOV, CD248, CHI3L2, RAPSN, GATM, CCN4, EXD1, CD14, TRAF1, SKAP1, DNMT1, ARHGEF16, PTCHD3, MORN3, MYL4, GPR61, SLC34A2, SEZ6L, SMPX, MC2R, MBL2, FFAR3, MMP13,
WFDC3, DNAJC5G, HSPB2, NRAP, XG, CT47A7, FTCD, CHI3L1, IFI44L, ZNF667, CPA4, SLC4A9, BSG, KIAA1210, KRTAP5-4, CT47A8, KHDRBS2, MGAT4C, CNTNAP2, PON3, CACNG2, DNAH5, RFX8, LYG2, BCL2L10,
SLC28A1, KRT80, DCDC1, LINC01554, PRLR, PCDHGA3, CACNA1S, ABCC3, SLCO5A1, SOCS3, NCF1C, C1orf116, TUSC1, JAK3, PLVAP, KLRC3, LYZ, CT47A5, SUN3, MST1R, RIMS4, RIPOR2, SCARA5, ADGRF1, WNT10B,
LIPC, KRT12, GNAT1, HLA-DRB1, SH3RF3, ANPEP, CRISPLD2, CPA5, NUTM2G, ODAPH, HSD3B7, FLJ16779, CD40LG, TDRD9, EPSTI1, PSORS1C2, COL4A5, MFNG, LGALS7B, CCDC152, LOC100288748, STXBP2, LGALS7, SLC1A7, FAM138C,
RSAD2, DPEP2, CT45A1, PNMA2, CHRM5, LOC255167, WNT4, SLC14A1, IGFN1, ITGBL1, HRC, CDH7, CD1D, MAP1LC3A, POM121L9P, FCER1G, RAMP3, F2RL3, H4C8, TMEM150B, SLCO2B1, SLC2A5, S100P, FILIP1, PALMD,
LOC158376, H3C12, PRIMA1, SLC2A2, TRIM71, COL5A1, PFKFB1, ADGRG5, LOC254559, MALL, MYOZ2, COL3A1, GRIK1-AS1, PNLDC1, LTK, ADGRE4P, TMEM37, PTPN22, TERT, CRB1, NOVA2, PTGDS, ZFP28, SLA2, FBXO39,
TEX19, ADAM32, SPANXC, SHC3, GUCY2C, MAMDC2, NKAIN4, FRMPD2, OASL, CT45A3, VCX3B, KLRC2, C11orf86, ZIC5, MXRA8, SLC22A4, XIRP2, SNAP25, WDR49, TREM1, LOC442132, AMY2A, TRPM5, HBQ1, NHS,
HOXC12, HYAL4, SEC14L5, GALM, SLC16A12, SRGN, CLDN7, AMHR2, PTGIR, ASB11, FFAR1, LOC285419, CMKLR1, PAPPA, ISM1, HLA-DQB2, CALHM3, MT1M, CPE, VTCN1, LLGL2, NPBWR2, ADIG, STEAP2, LTA,
CYP2E1, KCNH5, FPGT-TNNI3K, TMEM232, ATP8B4, NPR1, BCAS1, POU2AF1, VAMP8, NLRP10, TP53I11, LRRN1, LINC02872, SLC9A9, ERG, LGALS12, CA3, PLD4, ECRG4, GALNT9, OTOA, GABRB2, ENTREP2, CD72, BGLAP,
NRXN1, SHE, RTP1, ATP2B3, SLAMF1, GPAT2, PTCRA, PM20D1, ASIP, IQCN, SCML4, ZNF702P, APOBEC2, ALDH1A2, IL1RAPL1, HS3ST5, KCNJ4, SPINT2, TLR9, GRIA1, GLRA2, KLB, PCDHGA8, EFNB3, ANO3,
DIPK2B, CST7, IL24, CSF1R, CDCP1, KLHL4, TSPYL5, SLC16A8, LINC-PINT, OLAH, SYT15, PLEKHG4B, CLDN20, ARX, GFAP, ISG15, SLIT1, HEYL, CCN6, ALDH3A1, CLEC2L, HCP5, FGF7, FGB, CKM,
PPIAL4G, SLC5A10, TDRD10, KCNH8, TPRG1, ALDH1L2, HLA-J, MAL2, TESC, SCUBE1, MORC1, CETP, TUBB8, HLA-DRB6, TBR1, ROPN1L, SERPINI1, BEST4, ARL11, HPR, RBP5, CLU, APCDD1L, RPH3A, KRT8
